Oxfendazole-1500 mg/kg in CMC-Rat-Kidney-3d
Rattus norvegicus, Enrichr library DrugMatrix

Set type: genes differentially expressed in rat or human cells and tissues after a compound
Resource: https://ntp.niehs.nih.gov/drugmatrix/

Up-regulated or higher (323):
Aadat, Acaa1b, Acadm, Ackr3, Acox1, Acsm2, Acss2, Acta2, Adamts1, Adi1, Adipor2, Adss2, Adtrp, Agxt2, Ahcy, Aifm1, Akr1a1, Alb, Aldh3a2, Ammecr1l, Ankrd37, Anp32a, Anp32e, Apcs, Apoa1,
Apoa2, Apoc1, Apoo, Arf4, Atad1, Atf3, Atp1b1, Atp5f1a, Atp5f1c, Atp5f1d, Atp6v1a, Atp6v1c2, Bcas2, Bdh2, Bex3, Bhlhe40, Bkgd, Bpnt1, Btf3, Btg2, C17h6orf62-ps1, C18h18orf32, Ca3, Camk2n1, Ccn2,
Ccnl1, Cd74, Cdh1, Cdo1, Cebpd, Ces1e, Cisd1, Cldn3, Clp1, Cndp1, Cnot8, Coa5, Cog2, Col6a3, Cox7b, Cpeb4, Cpq, Cpt1a, Crat, Crb3, Crem, Cryab, Cryz, Csde1, Cstb,
Cth, Ctsc, Ctsh, Cxcl10, Cyb5a, Cyp1a1, Cyp1a2, Cyp2c11, Cyp2c6, Cyp2e1, Cyp4a8, Dcxr, Ddc, Decr1, Depp1, Dgkg, Dlc1, Dlg1, Dnaja2, Dram2, Dusp2, Dusp5, Dync1i2, Eci3, Ednrb,
Eef1b2, Egr1, Egr2, Ehhadh, Eif4a1, Eif5, Emc2, Emc3, Epb41l5, Epcam, Ephx1, Etnk1, F3, Fabp1, Fam20c, Fbln5, Fbxo9, Fos, Furin, G6pc1, Gadd45a, Gal, Galm, Galnt11, Gars1,
Gc, Gclc, Gdf15, Gdi2, Gem, Glod5, Glul, Gnb1, Grhpr, Gsta2, Gsta3, Gstt3, Haao, Hadh, Hao2, Herpud1, Higd2a, Hmgn1, Hnrnpa1, Hopx, Hp, Hprt1, Hrg, Hsbp1, Hspa4,
Hspa5, Hspa8, Iah1, Ier2, Ifrd1, Inmt, Itprid2, Jade1, Jun, Junb, Khk, Kiaa1191, Klf15, Klf4, Klf6, Klf9, Klk1b3, Kmt5a, Krt7, Lamp1, Lamp2, Ldhal1, Ldhb, LOC100125365, LOC120102456,
LOC302085, LOC690109, Lrpap1, Lrrfip1, Lyplal1, Magt1, Me1, Mpc1, Mpp1, Mrfap1, Mrpl43, Mrps35, Msmo1, Mtarc2, Nat8f3, Ndel1, Nudt18, Odc1, Osgin1, Pacc1, Pacsin2, Pah, Palm2akap2, Pcbp1, Pck1,
Pdia3, Pecr, Peds1, Peli1, Per1, Pgap6, Pgrmc1, Picalm, Pigr, Pkig, Plat, Plau, Plpp3, Pnrc1, Ppargc1a, Ppcs, Ppp2ca, Ppp2cb, Prps1, Psat1, Psma4, Pyroxd2, Rab11b, Rab29, Rab5a,
Rarres2, Rassf1, Rbbp7, Rbm39, Rbpms2, Ren, Rida, Rin2, Ripk4, Rmdn3, Rnasek, Rnf5, Rpl10, Rpl39, Rpp14, Rps11, Rps17, Rps3a, Rraga, Rrp7a, RT1-Da, Rufy1, S100b, Sat2, Sc5d,
Scp2, Scrn2, Sdcbp, Sdhb, Sdhd, Selenbp1, Selenop, Serp1, Serpina3c, Serpina3n, Sik1, Slc20a1, Slc22a2, Slc25a10, Slc25a25, Slc25a45, Slc2a1, Slc2a5, Slc37a4, Slc38a3, Slc3a1, Slc7a12, Slc7a9, Snw1, Snx5,
Sod2, Spsb1, Sptbn1, Srrm2, Srsf5, Sult1c2a, Sult1e1, Dst, Swi5, Sypl1, Tcea3, Tff3, Tfrc, Tgif1, Thada, Thnsl2, Tmem176a, Tmem205, Tmem252, Tmem9b, Tmlhe, Tnfrsf12a, Tpm4, Trappc1, Tsc22d1,
Tsen34, Tubb4b, Txn1, Txnip, Ube2b, Ubl3, Ubqln1, Ugdh, UGT1A6, Upb1, Uso1, Usp2, Usp7, Usp8, Vegfa, Vmp1, Wbp2, Wdfy1, Wdr83os, Zfp354a, Zfp36, Zfp36l1, Zfp36l2

Down-regulated or lower (277):
S100a4, Tgoln2, Sptlc1, Nit1, Mrpl16, Cggbp1, Ca2, C13h1orf116, Coq8b, Pxmp4, Washc5, Atp6v0e2, Rnh1, Gpx3, Alas2, Pgk1, Apoe, Mxd4, Psma2, Immt, Rpl23, Stmn1, Ndrg1, Fmc1, Ndufb10,
Kansl2, Rps20, Ndufaf8, Atp6v1c1, Psma5, Atp5pb, Slc25a4, Coq7, Golga7, Samm50, Egf, Xpo7, Irf7, Fxyd2, Cyb5b, Sostdc1, Ldha, Arl2bp, Atp5mc3, Crym, Mfn2, Calm2, Urod, Pi4ka, Rps6,
Rps19, Nedd4, Pitpnb, Cib1, Smad5, Nlgn2, Cxcl16, Mpdu1, Cdkn2c, Psma6, Dpp7, Pnp, Ankib1, Prkra, Dis3l, Ankrd13c, Plbd2, Rpl32, Mgp, Gsap, Sumo3, Bri3, Eif2b4, Trappc6a, Gclm,
Rbis, Stat3, Cxxc5, Oplah, Akr1b1, Prdx2, Atp5mc1, Rps8, Alcam, LOC100910973, Tmed2, Tardbp, Abhd17c, Gpm6a, Slc22a1, Fbh1, Anapc5, Nr0b2, Atp5po, Cmtr1, Psmd2, Prdx1, Tmem134, Ybx3, Uap1l1,
Ndufa5, Adamtsl4, Timm13, Nherf1, Ndufb11, Tnfsf12, Mrpl28, Lypla2, Rack1, Ankrd10, Ndufb7, Sub1, Rbbp6, Nomo1, Dnpep, Rpl21, Popdc2, Pdia4, Igfbp5, Afg3l2, Ints14, Klc1, Cuta, Fth1, Lrp2,
Cd63, Hdac6, Pgam1, Ibsp, Trap1, Rfx7, Atp6v1f, Tuba1b, Cox10, Ankmy2, Nek7, Uqcrh, Marcks, Micos10, RGD1561181, Atp5mf, Cycs, C1qbp, Gatm, Cdipt, Fem1b, Rac1, Mgat4b, Chd1l, Hsd11b2,
Mapk8ip1, Tmem50a, Bpgm, Trappc2, Lyz2, Commd9, LOC103690178, Umod, Dapk1, Eef2, Laptm4b, Tgm2, Prph, Cox5a, Suclg1, Clcc1, Etfb, Acsl4, Tcp1, Cnn3, Cfl1, Tln1, Eif4g2, Ltn1, Tmed9,
Myh9, Defb1, Ndfip1, Timm8a1, Ints13, RGD1564906, Rps15, Ndufs7, Ppp1r1a, Uqcrc2, Ndufv2, Emc10, Msl2, Macrod1, Nedd8, Degs1, Itpa, Prpsap2, Gstp1, Fam98a, Psmb3, Brox, Shmt2, Aspa, Dars1,
Slc25a3, Tmed7, Tmt1a, Nme2, Hspe1, Ephx2, Dusp3, Adora3, Vdac2, Pnrc2, Pcolce, Mavs, Ehd1, Ndufb8, Acadl, Pnpla2, Lad1, Dhrs11, Sod1, Polr2f, Exosc4, Crtap, Cox14, Flna, Cubn,
Tpt1, Kmt2b, Macroh2a1, Rbp1, Tagln, Acy1, Wls, Ptcd3, Pabir1, Lamtor1, Rps10, Ivns1abp, Scoc, Zdhhc16, Rpl6, Folr1, Nsa2, Ip6k1, Xylb, Psmc1, Fahd2a, Atp6ap2, Slc22a12, Anpep, Mrpl17,
Reck, Tfam, Mdh2, Psme1, Snn, Kcna2, Ap2m1, Rnf19a, Pmpca, Prelid1, Tns1, Ndufb5, Nedd4l, Sparc, Mpst, Dmac1, Dpp4, Stt3b, Hmga2, Enpep, Trim35, Tnfrsf11b, Tpd52l2, Tacr1, Pts,
Lage3, Acaa2
